Organism: Homo sapiens
Source: Enrichr library L1000 Kinase and GPCR Perturbations
Set type: genes differentially expressed after knockdown, knockout, mutation or overexpression of the named gene
Resource: https://clue.io/

Up-regulated or higher (300):
AAMDC ABCC9 ACKR4 ACOX3 ACSL6 ACSS3 ADAM23 ADAMTS12 ADCY1 ADCY9 AFAP1 AFF2 AKIRIN2-AS1 AKT3 ALOXE3 ANKRD36BP2 ARHGEF15 ASIP ASTN1 ATF6 ATG12 ATP10D ATP1B4 ATP2C2 ATP5F1A
AVPR1B BBS9 BMX BTN2A3P C8orf44 CACNA1G CADPS CARF CARS2 CCT8L2 CCZ1 CEP162 CGA CHCHD2 CIITA CLCA3P CMKLR2 COQ8B CSTPP1 CTAGE9 CYP2J2 CZIB DELE1 DGCR6L DKFZP547G183
DMC1 DRICH1 EDA EDDM3A EEA1 EID1 ELL2 EPCIP EPHA1 ERC1 ERCC4 ERH ESM1 ETV3 EVI5 FAABTP FAM149B1 FAM153A FAM224A FERRY3 FOXJ1 FRYL FUT5 GABRA6 GCKR
GDNF GLP1R GLRA1 GNAT2 GNL1 GP5 GPALPP1 GPR21 GPR52 GPR75 GREB1L GUCY1A2 H3C11 H4C1 H6PD HECW1 HERC4 HES2 HESX1 HFE HOXA2 HOXA3 HTR1A ID1 ID2B
IFNA10 IFNA16 IFNA21 IL21 IL5RA IL9R IMPG1 INVS IQCH KCNK10 KCNS1 KIF3A KIR3DL3 KLF12 KLHL35 KRT35 LCMT2 LEFTY1 LEFTY2 LHB LHCGR LOC100130331 LOC100130741 LOC100131510 LOC100294145
LOC399904 LOC51145 LOC729799 LPA LRIG2 LTK MAGEB4 MAP1LC3B MAP6D1 MAPK13 MAS1 MASP2 MCF2L-AS1 MCF2L2 MGC13053 MILR1 MOGAT2 MPL MTMR8 MTNR1A MTRF1L MUC3A MUM1 MXD3 MYO7A
MYO7B MYOZ3 MYT1 NANS NCOA2 NHEJ1 NMBR NOTCH3 NOX5 NPAP1 NPHP1 NPIPA1 NR2E1 NR6A1 OR12D2 OR12D3 OR2H1 OR2J2 PAX1 PCDHGA11 PDE4C PDHA1 PFKFB2 PGBD5 PHKA2
PKNOX2 PODNL1 PPARGC1A PPP4R2 PPY2P PROZ PRY PSG11 PSMA2 PSMA5 PTGIR PTH PVALB QTMAN QTRT1 RAB9BP1 RAD51 RAD51B RALGDS RAPGEF3 RAPSN RASGRP2 RAVER2 RFX3 RFXAP
RGS6 RNF19A RPL13 RPL5 RPL6 RPL7 RPL9 RPS10 RPS14P3 RPS28 RPS7 RRH RUNX1 RUNX1T1 SARDH SCAI SCN10A SCN7A SELENOP SERPINB7 SIGLEC6 SKI SLA SLC11A1 SLC16A10
SLC17A2 SLC28A2 SLC4A5 SLC6A5 SLIT1 SNTG2 SNX16 SNX7 SP140L SPINK1 SPTB SPTBN5 SPTLC3 SSX3 SSX7 STK16 SURF1 SYCE1L SYT12 TAGLN2 TAS2R14 TBC1D29P TBC1D30 TBX1 TBX5
TCAF1 TDRD1 TEX13B TEX15 THAP9 TJP3 TMA7 TMEM254 TNFRSF11A TNFRSF4 TPR TRADD TRAPPC13 TRIM10 TRIO TRMT2B TSPAN32 TUB TUG1 UCP2 ULBP1 UTRN VENTX VHL VPS26A
VRTN WIF1 WNT1 WNT2B ZC3H11A ZC3H3 ZC3H7B ZCWPW1 ZFHX2 ZFYVE9 ZNF205-AS1 ZNF207 ZNF221 ZNF268 ZNF280D ZNF343 ZNF355P ZNF394 ZNF471 ZNF500 ZNF507 ZNF536 ZNF783 ZNF839 ZSCAN26

Down-regulated or lower (300):
SLC25A40, CAB39, LMO1, TP53I3, CDK7, RTCA, MAPKAPK2, SLC7A1, BBLN, NNT, RNPEPL1, KLHDC10, DLL3, PCBD1, KIF5B, POP7, SIPA1L3, SMARCC2, CSRP1, CRY2, CHST3, PTPRG, DUOX1, RAB13, FRMD8,
CRYGC, MCTS1, GPX7, AKR1C3, TTC23, TMEM248, GNAI1, GPA33, MECR, TPGS2, BLVRA, MAB21L2, EFNA5, RCE1, TYMS, RETREG3, CSNK1G2, TMEM131L, PC, BCAP29, TACC1, CNGB3, LIN7B, UTP25, HPS4,
SH3GL1, SLC12A9, ABCG5, FKRP, GDF15, MLEC, ASAP3, GTF3C3, GOT2, CD69, OBI1, TUBG1, BORCS8, SCYL3, ZNF576, LILRP2, PAQR5, BPGM, CAVIN1, HTRA2, FOXRED2, PHOX2A, ZNF227, LILRA2, CDCA8,
EBP, H4C6, SRRD, ANKRD12, LFNG, PKMYT1, ATP1A3, TENT4A, RNF11, STK24, A1CF, GGCX, CLTB, TRAF3, TNFAIP8, ERCC5, PDCL, SPTBN2, USP3, TMCO1, HTR7P1, GLRX, PODXL2, FAM110D, ZMAT4,
KCNQ1, ZNF142, ARRB1, MEP1B, PRKAG2, ABHD2, CTSF, PHF7, B3GNT4, GJB3, ASPHD1, ATP6V0A4, C11ORF48, GON4L, ARNT, ZBTB48, PUF60, IPCEF1, MARCHF7, ARL8B, SHCBP1, ST3GAL2, MAFB, ACAN, TXNRD1,
SNRNP35, TM2D1, BPNT2, MMP13, UBE2D1, TLE4, NPR2, MRPL20, RNF31, ANXA2P3, PFN2, CDK5R2, MARS1, ZNF574, PANK3, STAMBPL1, EYA3, IL18RAP, PRPF19, SYNGR2, AMIGO2, PROC, CA11, SEC14L4, PATZ1,
PPP2R5A, PTPRJ, MCM3, UBA3, COPS8, ANKLE2, USP11, TNFRSF1A, RXYLT1, NIPBL, OR7E156P, CCN6, PSMC3, TTK, SPEN, TXN2, CYP20A1, SPSB3, PAK1, KDM4D, PCNA, MFAP1, ABI2, CHAF1A, YBX2,
NKIRAS2, CUX1, B3GAT3, TIMM10, AGPS, TAF11, THUMPD1, NABP2, UROD, TRIP13, DCAF11, EPS15, GPR135, POLR2L, RDH11, TACC2, SDAD1, ORMDL2, PTH1R, NIN, MGAT1, CRYBB2P1, SCMH1, HSD3B1, DNAJC13,
BPI, PRKN, WNT16, TBL2, GTF3C5, HMGB1, DPEP3, KRT76, MAPKAP1, CDC37L1, PTDSS2, TRIB3, GALNT2, KPNA3, CAVIN3, LOC100507284, PART1, GPN2, MTNR1B, TTLL3, INSL6, ZNF16, CKAP5, ASB6, PCNP,
ZBED5, RNF8, DDC, FOXM1, BTK, ADNP, RRS1, SLC8B1, PLK4, FBXO42, EIF3K, KCNJ13, SLC5A1, KHDC4, DESI1, MARK3, STK11, TRIM24, SEC61A2, RTN4, MTF2, TRIM27, CDR2, RSF1, KDM4A,
IRAK1, PIK3CB, CDR2L, ITGA10, HTATIP2, CUL3, POLE, P2RY2, PSMA6, CDK2AP1, C3orf52, PSMA4, MALL, TIMM23, ABCB7, PGM5, PIGV, RFX7, LGALS4, CLSTN1, TUBA3D, SLC35C1, CYLC1, CDC40, PGAM1,
UBE2N, KIAA0040, CEP55, TPI1, MEPCE, TRIP12, TFEC, CBL, GLB1L, DCT, LEMD3, GPX1, PRKCA, KAT8, HAND2-AS1, MKLN1, ELOVL1, BEAN1, ZNF35, C14orf93, WAPL, PEX5, PPP1R17, MTF1, SMAGP

Gene set: TAAR9 knockdown 96h A549
